# AD-00-WA10_10uM

Organism: Homo sapiens
Source: Harmonizome dataset NIBR DRUG-seq U2OS MoA Box Gene Expression Profiles
Set type: drug perturbation
Association: gene-drug perturbation associations by differential expression of gene following drug perturbation
Measurement: gene expression by RNA-seq

Dose=10uM, 1-{4-[N-(2-isopropyloxyethyl)-N-chloroacetylamino]benzoyl}-4-[2-(4-chlorophenyl)ethyl]piperazine (Novartis, 9807391)

Increased expression (624):
FTH1, FTL, TIMP1, HRNR, BEST1, CTSB, SQSTM1, HMOX1, UPP1, HMGA1, IL36B, HSPA1A, SPRR2D, SPRR2A, ATP6V0B, BLVRB, MMP1, MT2A, MMP3, SLC3A2, EIF1, GLRX, MMP10, RPS2, MYDGF,
SH3BGRL3, TPT1, TNFRSF12A, SERP1, SPINK1, IER3, SPHK1, SFTPA2, SCG5, SSR3, CCL3, VGF, RACK1, ITGB5, PLAUR, TM4SF1, ATF4, CD44, DCDC2C, SPNS1, RPL4, PRR9, AUP1, GSTO1, TMBIM6,
ESM1, MT1H, MFSD2B, TMSB10, SSR2, ERCC1, SMAGP, RHOC, SHC1, PPP1R15A, OCIAD2, DEFB103B, P4HB, MRPL13, LRP10, KISS1, LAMA1, FOSL1, CEBPB, IER2, PDLIM4, PSMC4, HSPA8, GDF15, PPIB,
SRXN1, TRIB3, CXXC1, ARPC1B, SERF2, RPL3, MYCT1, NOP53, CD59, FOXD1, SPRR2B, PSMD4, DEFB118, SLC20A1, CTSL, SLC52A2, PSMB7, MAP2K3, OSBP2, DDIT3, TXNRD1, CD68, TMED10, CIB1, CD63,
EMC3, WBP2, AGTRAP, RPL15, ITM2C, TMEM158, TAFA5, SUN3, MAFF, ADRM1, IL24, KLHL21, RNASEK, RPL19, CXCL8, ISG20, PSMB4, TRIML2, UBC, DUSP2, GABARAPL1, SERINC3, MMP9, SLC1A5, HLA-E,
TMEM258, CTSD, PRDX5, OLAH, CATSPER1, RPL9, LAMB3, RPL26, OST4, KLF2, OSCAR, NDRG1, NLRP3, EMP1, TRAF1, GRN, EEF1B2, LINC02762, NOP10, PSMB2, SSR4, HSPA6, SEC61A1, AGO2, AVPI1,
CYP4F11, SNX8, MAPKAPK3, LTBR, TMED9, WDR45, CYP1A1, IL1A, CORO2B, RPL37, EIF3L, IFI27L2, SPCS1, LETM2, RPL29, LY96, GFPT2, PPP3CA, SRGN, CDK5RAP2, CD40, ZNF114, NUPR1, RSL24D1, ETNK2,
RNASEH2A, BCL2A1, ERRFI1, SURF4, AREG, KIAA0319, MT1X, SERTAD1, NQO1, B4GALNT1, SEC61B, AIFM2, RHOF, CASP4, HPCAL1, CDPF1, NAT8, PDIA6, DGKI, UFD1, PHLDA2, PLPP5, MFGE8, HSPA1B, ETV4,
KCNMA1, DDOST, BCAP31, ACD, SDC4, HGS, SEC11C, ITGA2, ARHGAP25, DUSP5, PXDN, IL11, ST6GALNAC4, LMAN2, TNFRSF1A, SLFN5, SOD2, STX1A, OAF, EEF1A1, IFFO1, VGLL3, CST7, MCL1, EEF1G,
REEP5, MCFD2, UNKL, NBDY, GRAMD1B, PPP1R18, ATP6V0E1, ZFAND2A, RAB5IF, TRIM16, ALPL, TFE3, GNPDA1, RHOB, ERGIC3, RBCK1, OSGIN1, SH2D5, RXYLT1, TRMT112, SPRR2E, SLC7A11, GET3, RPL7A, PPP1R11,
MRNIP, HEBP2, SPRY2, FXYD5, SOD1, SIGLEC15, RGL2, TMOD1, CRELD2, SSR1, GNG11, PSMB1, SYNJ2, LTAP1, MAP1LC3B, CDK2AP2, DRC4, ANTXR2, NFASC, SELENOS, MDGA1, SARAF, TM4SF19, SPG21, MAFG,
SMOX, RPL38, DCTD, TMEM54, MUC12, SLC25A6, LRRC8A, SAMD4B, KCNH8, TMEM208, ALG3, VAT1, HSPA5, GNG4, NR4A1, NMRK1, JOSD2, B3GNT5, STARD3, MFSD12, ITPRIP, SLC16A6, HERPUD1, NR4A3, KDELR2,
MYEOV, ABHD4, ABHD2, RFTN1, MAD1L1, GHITM, FAM241B, SRPRB, LAMTOR1, GRINA, COX6B1, RPS19BP1, VGLL4, TRIB1, NETO1, HLA-A, GPR137B, SPOCD1, CYSTM1, PSMD2, PHC2, PLEKHB2, PDE4DIP, SLTM, RTN4,
RELB, PSMB6, CD22, SOX8, ZMPSTE24, SYP, S100A2, RPLP1, EEF1D, AKR1C1, EGFL7, REX1BD, VMP1, SAT2, PLAU, RPN1, EIF3F, LPXN, MYC, RPSA, EDEM1, CD9, SLC66A1, GCLM, CCL3L1,
CERS6, CD163L1, SEC61G, MIF4GD, EIF3K, TLR6, PSMB3, CACNA2D4, C12orf57, SEMA7A, MGLL, LY6E, CLTB, MLLT11, AKR1C2, CTTN, HES7, WIPI1, ID3, KDM7A, POLR2C, TIE1, MAFK, UBXN6, NRIP3,
TGFB1, ARMC10, PFDN5, RHBDD2, SLC2A3, PLK3, FGF1, IL27RA, MOSMO, PDIA4, RPL10A, NDUFC1, TMBIM1, EFHD2, TXN2, HEXA, HYOU1, NME2, PIM3, TOM1, FBXO32, SERPINB8, PELO, ASPH, TOX4,
RUSC2, HMGA2, RPL13A, TRPV3, INO80B, RNF227, TMEM147, TPD52L2, ABTB1, NDUFB4, GPR176, SIKE1, KLF6, HDAC5, SELENOM, CLMB, ZC3H12A, DERL1, CSRNP1, RPS24, SLCO4A1, RNF181, SNRPD2, RPL28, ETV5,
SPANXB1, PLEKHM1, TPRG1L, UBALD2, CD276, SPCS3, TMEM205, OLFM1, GMNN, CBR1, ZFP36L1, GMFG, CLEC1B, MAP3K13, NFKB2, FLYWCH1, EPHA2, FURIN, RPS18, KIFC3, PTPRR, CXCL3, RPL35A, JOSD1, ASB1,
MRPL52, HDAC9, EEF1AKMT4, RDH10, ITGA3, RIOK3, CLIC1, PTPRN2, SLC48A1, G6PC3, OSTC, JSRP1, RPLP2, ATP1A4, DGKG, FMNL1, CLEC11A, SLC35D2, EGR1, GSTP1, CNPY3, CSNK1E, YBX3, NDUFC2, MAP1LC3B2,
HM13, SWI5, RPS13, PYURF, CEMIP, OPTN, GPAT3, ROBO4, LARP6, ZDHHC5, ZFAND3, BCAN, NME1-NME2, G0S2, RPL22, CSNK2B, AGPAT1, FKBP2, CD164, ARHGAP22, FGF5, BEGAIN, TPBG, VEGFA, DAZAP2,
RPL32, RFT1, YPEL3, LGALS3, RGS4, PSMC5, AXL, SMURF1, ESRRA, MANF, SCAMP2, FRMD4A, BLOC1S4, EIF3D, TMEM171, DNPEP, HARBI1, DAD1, CTC1, SF3B6, BTG1, RNF10, PTPRN, HSP90AA1, PPY,
ABL2, SLC31A2, AIMP2, SPRED2, SLC35C1, ORAI1, SPANXA1, DYNLRB1, RPS6, TMTC1, CREB3L4, UBL7, COMMD5, EGFR, UNC13A, MAST4, RPL23, ZDHHC9, TBC1D2, SOWAHC, XAGE1A, TOR4A, SLC35E4, COX7A2L, TMEM185B,
ARRDC1, HLA-B, CDK2AP1, FBXO30, A2M, RPL36AL, EDA2R, RABAC1, MEAK7, ZNF771, NAV3, MGST1, HSD17B14, C1orf56, TATDN3, CYLD, GABARAP, NSUN4, PAQR5, GULP1, NLRP4, SLC35A2, PRDX1, SIL1, PNRC1,
TPST1, B4GALT7, HINT1, MEF2D, AEBP1, EIF5, ARF4, CD3D, GJB3, HTATIP2, TBC1D10C, NDFIP2, TSC22D1, TMEM59, B4GALT3, SLC7A5, TMEM184C, DEDD2, TCTA, SMPD1, TAF13, LYPLA2, BMP6, SHF, CAPRIN2,
ZNF384, PCDHB16, DYNC1I1, TOMM34, PANX2, NACA, SHISA5, FKBP1A, CFAP36, MMP14, VEGFC, S100A11, RPS20, DDRGK1, ATRAID, YIF1A, CCNO, DUSP3, SLC6A6, CSTB, HLA-C, RCAN1, DRD2, CAMK2N1

Decreased expression (645):
DHRS2, GPX1, TPM1, CLPTM1L, KRT80, TMSB4X, TUBB, CENPM, KRT17, JPT1, TAGLN, MAGED1, KRT75, PCLO, DTYMK, STMN1, PAFAH1B3, PCLAF, TFDP1, PHPT1, RRM2, EDN2, MYL6, KRT81, MYBL2,
HNRNPD, PDLIM1, AP1M2, MARCKSL1, TK1, CPA4, VPS72, BIRC5, SELENOH, TYMS, THY1, COTL1, SAC3D1, TPI1, COX8A, CNN3, SNRPA, TUBB4B, TXNRD2, FLOT1, CALM2, MCM7, SDC1, CXCL14, NME4,
FSTL1, MYL9, HSPB1, ANXA8L1, POLR2L, TNNT2, ANXA10, AP2M1, NREP, NUDT16L1, CCNI, AKR7A2, KREMEN2, RHOBTB3, TUBG1, GSDMD, TGFBI, TMSB15B, FXYD6-FXYD2, PDZD2, PPM1G, XRCC6, C1QTNF2, TAGLN2, KRTAP2-3,
GSTM4, PLCXD1, CRABP2, ALOX5, S100A10, RBP1, GAMT, DCXR, TUBA1B, LMCD1, NXN, CKB, MRPL14, PXMP2, HNRNPAB, CD70, NF2, GPC1, NDUFAF8, FDXR, HRCT1, TOP2A, EEF1A2, LAMA5, AMPH,
MINDY4, F2R, CCT7, SELENOW, BOP1, LSM7, CENPX, RAB26, COL16A1, CDK4, HAPLN1, FOXS1, TUBB2B, PLK2, MCM3, NDUFB10, MXD3, CDCA3, TRIM28, HSD17B4, TNNI3, UBE2C, PDLIM2, SCD, CLIC3,
C1orf198, LYPD1, SSC4D, ECHS1, E2F1, PCBP4, ZNF404, KRT8, UCP2, MMP24, ACKR3, ACTG1, DNAJC5, SH3D19, COL1A1, MYH9, CSE1L, MAB21L4, GINS2, HCFC1R1, HNRNPC, SNX5, CYB5A, DDB2, SPARC,
TEDC2, PDXK, APLP1, CENPF, TGFB2, LDHA, DDAH2, KPNB1, MRPL30, IGFBP5, TRIP6, NPPB, SLC12A7, ILF3, CNN1, CDC42EP3, KANK2, TNS3, CBX2, TUFT1, ARVCF, ZNF467, RANBP1, RNPS1, SERPINH1,
NCAPH2, STK25, SMAD6, JUND, LMNA, SLC33A2, TCF7L1, PTMA, HNRNPDL, HDGF, BMP4, NFIB, METTL26, PLEKHG3, FRMD5, CISD3, SYNGR3, SRSF2, C5orf46, CLDN4, NUP62, NAT14, MTHFD1, NEFL, SDK1,
PLEKHJ1, IMPDH2, RAN, TUBA3C, TNS1, CARHSP1, FOXO6, PARD6G, TCP11L1, TGM1, CALM3, MCAM, CPNE1, CYCS, HNRNPA2B1, PPP1CC, KIF20A, SAFB, EIF6, ATOX1, LIMS2, TBCD, PHLDB2, LMBR1, CDC20,
GLS2, POTEF, DNAJC8, CCDC3, FES, TMEM160, CA12, HNRNPA1, WNT11, BEX2, LOXL4, MELK, CRIP2, DIPK1B, PIKFYVE, FADS2, SOX4, MDK, GADD45B, RARRES2, LAMTOR4, RRP36, LOXL1, GPC4, SEPTIN6,
NAA38, UQCC3, CNN2, ADGRB2, PFDN1, UNC13D, EXOC3, EIF5AL1, SMIM29, ATP5MC1, SIVA1, ABLIM1, TXNL4A, ENO1, CCDC28B, RIPOR2, PSRC1, DUSP9, PACSIN3, MXRA8, CIRBP, THOC6, ROGDI, UQCRC1, AURKB,
RAB15, SLC25A1, POP7, DNMT1, ILF2, EVL, GPS1, CNFN, LRRC20, SUMO2, STRA6, MN1, SET, TACC3, POLR1A, GLIPR2, TBCB, SDR39U1, LRIG1, POLR2E, TRIP10, HAUS8, CCDC80, CREB3L1, TPX2,
DCBLD1, ZCCHC24, CGB8, TMEM37, SPTAN1, GLIS2, NEURL1B, PGK1, SDC2, UNG, LRRN1, SNRPB, ANAPC15, NES, PMEPA1, ATP5F1B, BEX3, MCM6, NTHL1, ARF5, ASIC1, MMP23B, FZD2, TFRC, TUBA1A,
CCDC85B, HSP90AB1, AKIP1, RTKN2, CTDSP1, SPTB, C1QTNF12, DPYSL3, MRPS34, ASXL1, SRSF3, THRA, KRT14, DNAJC9, PLCE1, CRYBG2, RBMS3, POMZP3, NCAM1, L1CAM, TCF7L2, NT5C3B, PARP2, CAPNS1, GXYLT2,
MKI67, EIF3B, COMTD1, PTP4A3, CDKN2D, NONO, ANP32B, HIRIP3, EEPD1, HSD17B10, TENT5B, KRT7, FANCA, MCM5, SEMA3B, CDKN2C, PPIA, POLD1, MRPL33, PIANP, IGFBPL1, P3H4, RAB11FIP1, FEN1, RAB7B,
PIF1, PGM1, NEDD8, NUBP2, PPP4C, TCF19, MRPL41, TIMM8B, MAGED4B, POLA2, ARL6IP1, IMPA2, TROAP, ALDH3B1, XPC, MRPL49, CHD4, ECH1, IDH2, FDFT1, SLC25A10, LGALS1, MOB3B, ARHGEF40, CAV1,
KIF4A, LMNB2, B4GALNT4, FIS1, ANXA2, PPDPF, ELAVL1, ATP5F1A, JUP, C22orf39, KCNJ3, SERTAD4, PGAM4, FOLR2, LZTS1, PRC1, PHF19, ESYT1, FBL, ANXA11, POLR3K, NUCKS1, LYPD6, PPIE, ANO2,
CNPY4, DAAM2, EHD2, RASSF7, RASSF4, FAM50A, CPA5, PALLD, ENAH, RUNX2, DDTL, TP73, GALK1, SEPTIN3, CFAP58, FANCD2, SNRNP25, PAICS, TUBB2A, CAMK1, CD320, IFI30, MUC3B, KIF18B, SREBF1,
DGCR6L, ZXDB, EPB41L3, CTSH, CCNE1, RTCB, PSMB9, RAD21, HNRNPM, DUT, MVK, GPRC5A, PRDX2, TCEAL2, GUCY1A2, DYSF, TSPO, INKA2, NUAK1, APEX1, MTCH1, ZMYM3, GID8, OXCT1, IPO4,
CALD1, SMG9, HNRNPH1, SLC25A3, ATAD5, SUV39H1, LAGE3, CBX3, IGSF9, CMSS1, NME3, SNRPC, GNB1, COL5A1, DHCR7, CBX1, PIDD1, CALM1, MAF, DCTPP1, MAGEA3, IPO9, PTRHD1, E2F2, FOXP1,
C11orf24, SAMD11, TMEM255A, NRM, NECTIN4, PSPC1, PALM3, NCOR1, PRKCSH, GNAZ, LACTB, CS, LRPAP1, PTOV1, ARSI, BCAT2, INTS11, CDC6, NDN, RNF187, SNRPG, ESPL1, TMPO, FN3KRP, VDAC3,
CHD3, GLI2, EPS8L2, IRS1, EMC9, POLE, GP6, CDC42, TIAM2, PPA1, HNRNPA3, GNB1L, GSN, EDIL3, OLFML3, COMMD4, UACA, CDKN3, BIRC7, BMP5, FUS, ARHGEF39, ALDH7A1, DCHS2, EPHB3,
INPP5J, NCKIPSD, SMPDL3B, TTF2, PLAC8, GALNT17, NINJ1, DUSP8, HSD17B8, BAIAP2L1, LCTL, SF3B3, DBN1, CDT1, CDCA8, CCDC85C, ANAPC5, MRPL37, SLBP, HPS4, ITGAE, ARL3, FSCN1, HMGB3, CHTF18,
SERBP1, BCL2L11, MATR3, APBB1, UXT, SYNGR1, CEP250, DKK3, TUFM, SMARCB1, THOP1, FLOT2, ADGRG1, FANCG, DAG1, HOXD11, DSN1, DHRS13, KIF2C, ANP32A, DLC1, NDUFB7, KTN1, CSDC2, GTSE1,
TRIM6-TRIM34, ASRGL1, LSM4, SMC4, ASF1B, OTULINL, PLPP4, PIK3R3, GNAI1, ISG15, SCO2, DNAJB2, PUF60, NFE2, ACOD1, CLSPN, MRPL12, MAPK12, TSC22D2, YWHAH, DCTN2, NOTCH3, MTA3, KIF20B, VXN,
DEF8, DECR2, NPPC, C1orf53, RMI2, MED24, FASN, ATRIP, PODNL1, SUGCT, EPHB2, P3H3, CCDC34, ARID1A, APOLD1, NEK6, RAB11FIP4, MYH10, TINAGL1, SLC29A1

Link: https://pubchem.ncbi.nlm.nih.gov/compound/9807391
